Organism: Mus musculus
Source: Enrichr library RNAseq Automatic GEO Signatures Mouse
Set type: genes differentially expressed between conditions of a GEO RNA-seq study

Up-regulated or higher (250):
1700030C10Rik, 1700071K01Rik, 1700088E04Rik, 3000002C10Rik, 9430025C20Rik, A430033K04Rik, A930033H14Rik, Abcb4, Acaa1a, Adamts19, Adamts3, Adgrb3, Adgrd1, Adora2a, Agbl3, Ahcy, Ahi1, Akna, Alg6, Alkbh6, Amd-ps3, Ankrd10, Antxrl, Aoc3, Asb18,
Atp10a, Atraid, B3gat1, Baiap2l2, BC005537, BC022960, Bcl11a, Btg3, Cabyr, Camkk1, Capn12, Capza1, Carf, Carmil1, Casp3, Catsper2, Cckar, Cd79a, Cdh4, Cdon, Cep128, Cgas, Chaf1b, Chrm1, Chrna2,
Chrna3, Cirbp, Cldn34c1, Clmn, Cmya5, Cntn3, Col19a1, Col6a3, Coq7, Cpne2, Cpne5, Crhr2, Ctnna3, Dennd3, Dennd4b, Dpp10, Drd2, Eid3, Eif2b3, Eif2d, Eif2s3y, Elmo1, Elovl2, Esr1, Exoc1l,
Fads6, Fam43a, Fam72a, Fat4, Fbxw10, Fgfrl1, Fign, Fmo1, Fndc4, Frmpd4, Fscn2, Gabra4, Gabrq, Gadd45b, Galnt11, Gm10039, Gm10288, Gm10359, Gm12671, Gm13241, Gm13394, Gm13416, Gm15425, Gm15681, Gm16284,
Gm16503, Gm16867, Gm17641, Gm18782, Gm19026, Gm3029, Gm4742, Gm4924, Gm5117, Gm5859, Gm5898, Gm7008, Gm8250, Gm8276, Gm9903, Gm9996, Gpr141, Gpr50, Gprasp3, Gramd2a, Grem1, Gria1, H2-DMa, H4c1, Hccs,
Hipk4, Hjurp, Hmcn2, Hmgn2, Hoxc11, Hoxc4, Hoxc5, Hoxc9, Hoxd1, Hoxd10, Hoxd11, Hspa1a, Htr1a, Il5ra, Inha, Insc, Iqcj, Isoc1, Kcnc2, Kcnh3, Kcnn1, Kif19a, L3mbtl1, Nrl, Lgals4,
Lims2, Lrrcc1, Macc1, Macir, Mamstr, Map2k5, Medag, Mgst1, Mplkip, Mrpl23, Msl3, mt-Nd3, Mybpc2, Myh8, Mylip, Myom3, Ncapd3, Ncf1, Ndst3, Nfatc2, Noct, Npas3, Npy1r, Nrxn3, Nup210,
Oacyl, P2ry14, Pcdhga8, Pcdhga9, Penk, Pgap2, Pgbd1, Phf7, Pnck, Ppp1r3f, Ppp3r2, Prkn, Pttg1, Pvalb, Rasa3, Rasip1, Rbks, Rdh9, Rec8, Rhoc, Ripor2, Rpap2, Rpl29, Rpl3, Rps13,
Rps15a, Rps3a1, Rps7, Rspo1, Rxfp1, Scnm1, Sfrp4, Sidt1, Sis, Slc17a8, Slc18a1, Slc27a6, Slc38a6, Slc4a10, Slc4a3, Sorbs2, Spata21, Spata31f3, Spata6, Speer4b, Srd5a2, Stard3nl, Steap4, Stxbp2, Syndig1,
Syne2, Syt16, Syt17, Tafa4, Tagln3, Tatdn3, Timm44, Tle2, Tmem243, Tmem26, Tpi-rs8, Trim27, Tspan8, Ttyh2, Tymp, Uap1, Use1, Usp40, Zfp112, Zfp236, Zfp30, Zfp791, Zfp993, Zkscan3, Zmat1

Down-regulated or lower (250):
Rps3a2, Mtpn, Robo2, Paqr8, Trap1, C2cd2, Ptpn12, A830018L16Rik, Adam22, Agtpbp1, Kcnk2, Gabrg1, C9orf72, Layn, Scn4b, Gm7993, Asap2, Gm5815, Abhd2, Efnb2, Fv1, Anxa5, Mtcl3, Klhl42, Vti1a,
Agtrap, Rps7-ps3, F2r, Abcc8, Lancl1, Mical2, Mgll, Kifap3, Pigm, Cers6, Adamtsl3, Rbpj-ps3, Creg2, Ntm, S100a13, Rtn4, Gm10557, Nmt1, Me3, Ibsp, Lifr, Mme, Pde1c, Arhgap35, Elfn2,
Itga9, Phactr2, Gpatch11, Gemin7, Rab9b, Slc10a4, Tsc22d2, Ndn, Gm6166, Txndc17, Spsb1, Rpl3-ps1, Sel1l3, Gfra2, Kif5c, Ret, Emb, Cnr1, Tspan17, Sulf1, Gm6969, Tuba1c, Map6, Akap12, Prep,
Asph, Shox2, Mtres1, Cmpk2, Adi1, Gm10780, Igf1, Gcnt4, Iqsec3, Chodl, Arf6, Mxra7, Uggt1, Serping1, Cpne1, Ntng2, Mrpl48-ps, Tcp11l1, Gm3650, Wipf3, Yipf6, Greb1l, Parvb, Lrrc75b, Cog4,
6820431F20Rik, Arl4c, Slc9a9, Pdia6, Mcfd2, Gm14150, Nefm, Dlgap1, Ahcyl, Cerk, Phactr3, Tmod1, Vat1l, Capza1-ps1, Necab1, Amz2, Ccl25, Eif3j2, Grem2, Enpp2, Crtac1, Pstpip2, Slc30a8, Nav1, Bag3,
Rps3a3, Gm8116, Arln, Pip4p2, Atp10d, Glce, Serpina3n, 9330132A10Rik, Cyth3, Pmfbp1, Gm9726, Ppp1r7, Pgm1, Esyt1, Smc1a, Chrm2, Atad2, Ap1s2, Slc35c1, Akt2-ps, Gabra2, Cbr1b, Rps26-ps1, Golm2, GM13225,
Plcb4, Nqo2, Adam23, Reep1, Rrp12, Opcml, Nefh, Selenot, Abca5, Ap1ar, Mfap1a, Coro2b, Gm3555, Atosb, Bcat1, Pnpla3, Cdhr1, Nlk, Gm13841, Pde1a, Trpm3, Gria4, Bace2, Gm11868, Gm8210,
Slc16a14, Srl, Vps36, Hspa4l, Ankrd45, Sptssb, Pcyt1b, Scn2b, Pnma8a, Tpm3-rs7, Socs4, Spred1, GM10478, TMEM28, Etl4, Alg11, Pdrg1, Hars1, Adam9, Slitrk3, Nkain2, Catspere1, Hey1, Gm10709, Cap1,
Clu, Gm13456, Sphkap, Gabbr2, Baiap2l1, Slc7a11, Ctxnd1, Rexo2, Glrx3, Med14, Dusp3, Fam163a, Cpne3, Znhit6, Ccni, 2610005L07Rik, Ptprd, Rapgef4, Manf, Atp2b1, Fbxw7, Aff3, Cd99l2, Mtmr6, Scoc,
Magi3, Tmem50b, Rps6ka3, Gm14296, Gm12966, Vwc2l, Rps13-ps1, Eif5a2, Slc16a6, Nek3, Galnt9, Gm7334, Rasal2, Ppp1r3d, Itgb1bp1, Sorl1, Slc38a2, Hspb6, Onecut1, Ppp2r1b, Ankrd29, Chl1, Trf, Hsph1, Nos1

Set: Mechanoreceptive Somatosensory Neuron Subtypes GSE127161 1
Study: GSE127161
